Organism: Homo sapiens
Source: Enrichr library LINCS L1000 Chem Pert
Set type: genes differentially expressed after treatment with a drug or compound
Resource: https://clue.io/

Up-regulated or higher (128):
AAK1, ABCA5, ABCA6, ADAMTS8, ADRA1A, AKAP13, AP1S1, ARID4B, ATP2B1, ATXN10, BEX4, BIRC5, BRD3OS, CACNA1D, CALD1, CALU, CASP1, CCDC40, CCDC86, CCND1, CDC14A, CDH3, CDKL3, CETN1, CFAP68,
CHD5, CLINT1, CLOCK, CNPY2, COPS7B, COPS8, CYCS, CYP11A1, DCP1A, DDX28, DNAJC6, DNMT1, DTNA, DUSP6, ETF1, ETS1, EXT1, FOXC2, GAPDH, H2BC8, HAVCR1, HEY1, HNRNPA3, HSPA1L, HSPG2,
HTT, HUNK, HUWE1, ICA1, ICOS, ID4, IDUA, IGF1R, IGHMBP2, IGKC, IL16, IL17RC, IL22RA1, INPP5B, INSL3, INTS9, ITCH, ITGB2, JMJD7, JUN, KAT8, KBTBD2, KDM4B, KDM5B, KIF13A,
L1CAM, LMO4, LOX, LSM14A, MAPRE3, MARS1, MLEC, MPZL1, MSX1, NOS2, NOTCH2, NOX4, NPAS2, NRXN2, NRXN3, PAX4, PHKA1, PKLR, PLCE1, PNLIPRP2, PPFIBP2, PPIA, PPP1CA, PRPF4, PRPH,
PRPSAP2, PSMB1, PTGDR, PWP1, RALBP1, RENBP, RPA2, SCYL3, SFRP1, SLC27A3, STUM, SYNRG, TAF4, TALDO1, TANC2, TBC1D1, TBX2, TCF3, TM4SF1, UBR7, USP15, WASHC4, XBP1, XK, ZKSCAN5,
ZWILCH, ZWINT, ZXDB

Down-regulated or lower (65):
- ABHD2 (abhydrolase domain containing 2, acylglycerol lipase)
- ADCK2 (aarF domain containing kinase 2)
- AKR1C1 (aldo-keto reductase family 1 member C1)
- AMZ2 (archaelysin family metallopeptidase 2)
- ANXA11 (annexin A11)
- APOC4 (apolipoprotein C4)
- ARHGAP35 (Rho GTPase activating protein 35)
- ASAP3 (ArfGAP with SH3 domain, ankyrin repeat and PH domain 3)
- ASGR2 (asialoglycoprotein receptor 2)
- ASMT (acetylserotonin O-methyltransferase)
- ATP6V0A2 (ATPase H+ transporting V0 subunit a2)
- ATRX (ATRX chromatin remodeler)
- ATXN7L1 (ataxin 7 like 1)
- BABAM2 (BRISC and BRCA1 A complex member 2)
- BBX (BBX high mobility group box domain containing)
- BDH1 (3-hydroxybutyrate dehydrogenase 1)
- BDH2 (3-hydroxybutyrate dehydrogenase 2)
- BRCA2 (BRCA2 DNA repair associated)
- BTC (betacellulin)
- CAPNS1 (calpain small subunit 1)
- CAPRIN1 (cell cycle associated protein 1)
- CAPZB (capping actin protein of muscle Z-line subunit beta)
- CBLB (Cbl proto-oncogene B)
- CDC6 (cell division cycle 6)
- CDK10 (cyclin dependent kinase 10)
- CENPC (centromere protein C)
- CEP57 (centrosomal protein 57)
- CFAP410 (cilia and flagella associated protein 410)
- CIB2 (calcium and integrin binding family member 2)
- CLDN7 (claudin 7)
- DEPDC5 (DEP domain containing 5, GATOR1 subcomplex subunit)
- DHRS2 (dehydrogenase/reductase 2)
- DR1 (down-regulator of transcription 1)
- ECEL1 (endothelin converting enzyme like 1)
- EED (embryonic ectoderm development)
- EML3 (EMAP like 3)
- ESRRA (estrogen related receptor alpha)
- EVA1B (eva-1 homolog B)
- FBXL6 (F-box and leucine rich repeat protein 6)
- FBXO38 (F-box protein 38)
- FLT1 (fms related receptor tyrosine kinase 1)
- GATA3 (GATA binding protein 3)
- GFI1B (growth factor independent 1B transcriptional repressor)
- GOLPH3L (golgi phosphoprotein 3 like)
- HFE (homeostatic iron regulator)
- HIKESHI (heat shock protein nuclear import factor hikeshi)
- HNRNPL (heterogeneous nuclear ribonucleoprotein L)
- HROB (homologous recombination factor with OB-fold)
- HYOU1 (hypoxia up-regulated 1)
- KIFBP (kinesin family binding protein)
- MBNL1 (muscleblind like splicing regulator 1)
- MROH9 (maestro heat like repeat family member 9)
- NFKB2 (nuclear factor kappa B subunit 2)
- NPRL2 (NPR2 like, GATOR1 complex subunit)
- QTMAN (queuosine-tRNA mannosyltransferase)
- RAB27A (RAB27A, member RAS oncogene family)
- RFC5 (replication factor C subunit 5)
- RFNG (RFNG O-fucosylpeptide 3-beta-N-acetylglucosaminyltransferase)
- SPX (spexin hormone)
- TCERG1 (transcription elongation regulator 1)
- TLR4 (toll like receptor 4)
- TNFRSF4 (TNF receptor superfamily member 4)
- TSPOAP1 (TSPO associated protein 1)
- ZNF91 (zinc finger protein 91)
- ZSCAN12 (zinc finger and SCAN domain containing 12)

Gene set: CPD003 PC3 24H-luteolin-10.0
